# ZK-164015

Organism: Homo sapiens
Source: Enrichr library LINCS L1000 Chem Pert Consensus Sigs
Set type: genes differentially expressed after treatment with a drug or compound
Resource: https://maayanlab.cloud/sigcom-lincs/#/Download

Up-regulated or higher (236):
ACKR3, ADAMDEC1, AGR2, AKR1B10, AKR1C3, ALDH1A1, ALDH2, ALDH3A1, AMDHD2, AMPD3, ANPEP, ANXA3, AOC1, APOLD1, AREG, ARHGEF2, ARMCX1, ASAP2, ASNS, ATF3, ATF4, BANK1, BASP1, BCL2A1, BEX1,
BHLHE41, C2CD5, CALML3, CCL20, CD34, CD9, CDC42BPB, CDK18, CEP57, CHI3L1, CHN2, CHST15, CLCA1, CLIC4, CLIP2, COG2, COL6A2, CPA3, CPNE1, CSNK1E, CTSE, CTSH, CTSK, CXCL1, CXCL2,
CXCL3, CXCL8, DACH1, DDIT3, DDIT4, DDR2, DEFA5, DLK1, DMBT1, DNAJB9, DNAJC12, DUSP5, DYNC1H1, ECM1, EFNB2, EIF2S2, EIF4EBP1, EPCAM, ERLIN2, EZR, F3, FABP4, FBN2, FBXL7, FCGBP,
FGFR1, FKBP11, FN1, FOXF1, FTH1, G0S2, GDF15, GFPT1, GMDS, GPX2, GRB10, GREB1, GTF2IRD1, HBB, HDLBP, HEPH, HERPUD1, HIVEP2, HMOX1, HSPA6, IBTK, IFI27, IFRD1, IGFBP4, IL1RN,
ITGA6, JAG1, JCHAIN, KDELR3, KIF1A, KIF5C, KRCC1, KRT20, LARP6, LCN2, LGALS3BP, LGALS4, LGR5, LHPP, LOXL2, LTF, LYZ, MAGED2, MAP7, MB, MGAM, MLPH, MME, MMP12, MMP3,
MTHFD2, MTMR11, MUC5AC, MYCN, MYO1D, MYOF, NEBL, NOP53, NQO1, NUCB2, NUPR1, OLFM4, PAIP2B, PAN2, PCK2, PDE4DIP, PDE8A, PEG3, PHGDH, PHLDA1, PITPNC1, PLAT, PLCB1, PLIN2, PLPP3,
PLSCR4, PMAIP1, POU2AF1, PRKCQ, PSAT1, PTX3, QPCT, RBP1, REG1A, REG3A, RGS5, RIPK2, RNASE1, RNF167, RNF19B, RNF43, RPS6KA2, RRBP1, RRP8, S100A12, S100A14, S100P, SCG5, SEC31A, SEL1L3,
SELENOP, SERPINE2, SHB, SHMT2, SLAMF7, SLC1A4, SLC23A2, SLC2A10, SLC3A2, SLC7A1, SLC7A11, SLC7A5, SMOX, SOBP, SPARC, SPARCL1, SPINK4, SPINT2, SPRY2, SQSTM1, SST, STC2, STEAP1, STX1A, SULT1C2,
TBC1D16, TBX2, TBX3, TCEA1, TCN1, TFF1, TFF2, TFF3, THBD, TLR4, TNFAIP6, TNS3, TOM1L1, TPBG, TPD52, TRAF5, TRIB3, TRIM16, TRIM8, TSC22D1, TSC22D3, TSPAN1, TSPAN8, UCHL1, UPP1,
VCAM1, VEGFA, VIL1, VWF, WASHC3, WIPI1, WWOX, XBP1, XPOT, ZDHHC11, ZNF423

Down-regulated or lower (244):
ABHD17B ACSL1 ADGRL2 ADRB2 AFM AKAP7 AKR1B1 ALDH8A1 ALOX5AP ANGPT1 ANXA1 AP1S2 APLP2 APOD AQP3 ARHGDIB ARL4A ARL6IP5 ARPC5L ATAD2 ATF7IP ATP5MF ATP5PF AZGP1 BRD4
BRINP3 BUB1 C4BPA C8B C9 CASP2 CAV2 CBX1 CCNA2 CCND3 CCNF CDC25A CDC42EP3 CDC6 CDC7 CDK1 CFAP20 CHMP4A CHTOP CITED2 CNN3 CORO2A CP CPM CPOX
CRK CRYAB CSRP2 CTSV CTSW CUL1 CX3CR1 CXADR CYP1B1 CYP2A6 CYP2C8 DBI DEFB1 DEPDC1 DNA2 DNAJA1 DPYD E2F2 EFEMP1 ENC1 EXOSC2 FABP7 FASTKD5 FEN1 FEZ1
FGA FGB FGG FKBP5 FLRT3 FSD1 GADD45B GINS4 GNAS GNPTAB GPRC5A GRPEL1 GRWD1 GTF2A2 HACD2 HAL HAPLN1 HBD HERC5 HOMER1 HOXC6 HPGD HSD17B2 HSD17B6 ID2
ID3 IFI44 IFI44L IFIT1 IFIT3 IGF2BP3 IKZF1 INAVA INSR IRS2 ISG15 ISG20L2 ITIH3 ITPR1 KCTD12 KIF14 KIF20A KRAS KRT14 KRT17 KRT23 KRT7 LAPTM4B LBP LECT2
LRRN3 LSM3 LY6E MAGEA3 MCM10 MDFIC MEF2C MFAP3L MLLT3 MRFAP1L1 MRPS2 MRPS28 MS4A6A MTF2 MX1 MYCBP MYD88 NAA15 NCAPH NCBP1 NDNF NDUFV2 NELL2 NFATC3 NME4
NME6 NR4A2 OIP5 OPN3 OXR1 P3H2 PAK1 PALMD PBX3 PDE4B PDLIM5 PDP1 PGAM1 PIAS1 PIN1 PIP PKIA PLK2 POLE3 PON3 PPP2R1B PPP2R5E PRDX2 PRIM2 PRPF4
PSMD5 PSTPIP2 PTDSS1 PTN PUDP PXMP4 RAB14 RBP4 RCAN1 RECK REEP1 RHOBTB3 S100A10 S100A7 S100A8 S100A9 SCAF11 SCGB1D2 SCGB2A2 SELENOW SGK1 SHMT1 SKP2 SLC1A1 SLC30A1
SLC35D1 SLPI SMC2 SNTB2 SORBS2 SPIN1 SPINK2 SPOP SPTSSA SS18L2 ST6GALNAC5 STOM SUV39H1 SYBU TAGLN2 TENT5A TEX10 TFPI2 TFR2 TGFBR3 TK1 TMEM45A TMSB15A TNFSF10 TRIM14
TRIP13 TSC22D2 TTR TUBA3D TUBB4B UBE2G2 UBL5 VAMP8 VCAN VTCN1 WWC2 YTHDF1 ZBTB18 ZFP36L2 ZNF124 ZNF22 ZNF281 ZNF331 ZNF551
